VAX2 KO MOUSE GSE19626 CREEDSID GENE 2367 UP
Mus musculus (genes given as human orthologs), ChEA3 benchmark signatures

Content: genes that go up after a single transcription factor is knocked out, knocked down or overexpressed (GEO study)

Genes (237):
SNHG11 ACP5 H4C2 TMPRSS13 ADD2 TMC4 GCKR SLC11A1 GABRG1 TNFRSF17 CNMD TNFRSF13B MYT1L PLEC RORB F2RL2 MOCS1 HAL ANKRD36 FABP3 IL36R SMC1B ABCB10 CUEDC1 ESX1
HYAL1 ERICH3 TCF21 GABRE TSPAN32 HGFAC CDRT4 ATP8A1 CALCB P2RX5 TLR2 BCL2L15 LGALS3 P2RY1 VAV2 LAT DEFB1 APOC3 TGFB1 SPTB PARP4 SLC7A13 ANXA9 TEX14 GABRP
VSTM2A CNTN3 GMPR FN3K PCP4 TCEA3 LIN7B TREML1 PPP1R1B TMEM87A GRHL1 ITPKA PTPN20 SLC7A3 MIR155 TRIB3 CSF2RA KRT1 CACNA1B IFIH1 CALCR RENBP RGS18 SLC1A1 RGN
HOXB3 GAB3 MUC4 SPTBN4 SLC30A2 EPGN GYPA KCNA6 GP5 SESN2 CIMIP2A PISD CPA1 CTSE CALML3 FBLN2 CRACR2B SPATA4 ATP6V1E2 BOLL FXYD1 TLR1 IFNA1 ACTR1A ALDH1L1
DYSF PCDHB12 ENPP5 AQP8 HTR4 IRF5 PF4 ABHD3 TSNAXIP1 GZMB YBX2 ANXA1 PRSS8 GP1BB LBX1 CALN1 IHH GDPD3 APOA5 ASB14 MID1 PDZK1IP1 TXNDC8 MADCAM1 DNAJC18
C4B KIF5C SERPINF2 KEL CD274 MST1 RHBDL1 XKR6 SLC46A3 RHD TFF3 FAS PTGER2 LRG1 HOXA3 RPS19 ARG2 GDF3 SLA S100A13 CHAC1 CDH4 SCN3A SLC15A2 KCNJ8
NFE2 ADRB2 GCC2 EPS8L1 SPAG6 ADTRP ASB17 PLA2G12B ATP6V1B1 PAX1 PPBP NKAPL NTN4 SLC52A3 CCRL2 KRT79 AMY1A SNTG1 CNBD2 DPYSL2 PCDHB9 SLC38A1 ZMYND10 TRIM10 PDHA2
ICAM4 SIGLEC5 HSD11B1 GFI1B TTC39B SPO11 FXYD7 ALOX5AP EFHD1 CER1 PPP3R1 CPS1 INCA1 TRIM15 SEMA5A TH CXCL13 EGFL6 SYT1 FAM110A TTR TMPRSS5 GP9 INSL6 CLDN4
ANXA4 DIXDC1 SLC14A1 EFCC1 CCK CD99L2 WAS ADAM21 NME5 DHRS7B CAP1 FCGBP CDC27 FGG SLC4A5 SCN11A NDST3 EXTL1 NRGN GPNMB HYAL3 FAM187A VAX2 MPO SERGEF
P2RY6 RNF43 S100A9 OC90 SRGN ID1 KRT84 DMGDH SLC10A2 IL31RA SASH3 MBL2
